Organism: Homo sapiens
Source: Enrichr library LINCS L1000 Chem Pert
Set type: genes differentially expressed after treatment with a drug or compound
Resource: https://clue.io/

Up-regulated or higher (28):
PLAC8 NR4A2 QPCT DHRS7 MMP7 LYPD1 KCNJ16 MYC LAPTM4B ALDH5A1 CYP4B1 PECAM1 TPD52L1 AQP1 PDZK1IP1 EIF1AY SNHG32 MXRA5 BST2 SRGN SCUBE2 ABCC4 DMAC2L RAPGEF2 FN1
IRS2 RPS4Y1 PCP4

Down-regulated or lower (27):
ABCF3, ACOT7, ACSL1, AUTS2, CDC25B, CDK2AP2, CEMIP, HOPX, HSPD1, IGFBP5, IGHM, JAG1, LMO4, MAF, MKNK2, NPRL2, PDGFRA, POP4, RRBP1, S100A8, S100A9, SFRP1, TFRC, TOX3, TUBB3,
TUBB4B, WASHC4

Gene set: LJP007 MCF7 24H-sirolimus-10
